CPC008 PC3 6H-BRD-K92158425-10.0
Homo sapiens, Enrichr library LINCS L1000 Chem Pert

Set type: genes differentially expressed after treatment with a drug or compound
Resource: https://clue.io/

Up-regulated or higher (41):
- ADA (adenosine deaminase)
- ADCY9 (adenylate cyclase 9)
- AKAP13 (A-kinase anchoring protein 13)
- AP1M2 (adaptor related protein complex 1 subunit mu 2)
- APOC4 (apolipoprotein C4)
- ASB4 (ankyrin repeat and SOCS box containing 4)
- ATOSB (atos homolog B)
- ATXN1 (ataxin 1)
- BDH2 (3-hydroxybutyrate dehydrogenase 2)
- CD24 (CD24 molecule)
- CDC14B (cell division cycle 14B)
- CHMP7 (charged multivesicular body protein 7)
- CLEC1B (C-type lectin domain family 1 member B)
- CNOT8 (CCR4-NOT transcription complex subunit 8)
- DOCK6 (dedicator of cytokinesis 6)
- DYNC1LI2 (dynein cytoplasmic 1 light intermediate chain 2)
- EID1 (EP300 interacting inhibitor of differentiation 1)
- ENPP1 (ectonucleotide pyrophosphatase/phosphodiesterase 1)
- ERBIN (erbb2 interacting protein)
- GNG5 (G protein subunit gamma 5)
- HLA-DRA (major histocompatibility complex, class II, DR alpha)
- IER3IP1 (immediate early response 3 interacting protein 1)
- IFI44L (interferon induced protein 44 like)
- ITGA2B (integrin subunit alpha 2b)
- KIF5B (kinesin family member 5B)
- KLK13 (kallikrein related peptidase 13)
- KRT31 (keratin 31)
- L1CAM (L1 cell adhesion molecule)
- LEPR (leptin receptor)
- LOC220594
- LONP2 (lon peptidase 2, peroxisomal)
- MAPKBP1 (mitogen-activated protein kinase binding protein 1)
- NOS2 (nitric oxide synthase 2)
- NOTCH2 (notch receptor 2)
- NR4A3 (nuclear receptor subfamily 4 group A member 3)
- NRG1 (neuregulin 1)
- OR10J1 (olfactory receptor family 10 subfamily J member 1)
- PHC1 (polyhomeotic homolog 1)
- PNP (purine nucleoside phosphorylase)
- PROM1 (prominin 1)
- SHTN1 (shootin 1)

Down-regulated or lower (61):
PAXBP1, FLOT2, ATG12, TDRD3, RHOV, CYP4A11, HROB, STAT3, IGFBP1, CHI3L1, PTPN6, CD33, ABCF1, CTRL, AP3S2, CCT6A, BHLHE40, BNIP3L, CYP27B1, JPT2, HOXD10, BABAM2, CRISP3, FAM149B1, HDGFL3,
CCN2, DOC2B, CTSD, FNBP1, IKBKB, KAT6A, NREP, FLAD1, CAPRIN1, FOXG1, NNT, FAM149A, JMJD6, GUCA1A, ATXN7L1, CASP6, BSPRY, ZNF586, DENND1C, ABCA5, HOXA2, CYLD, GALNT7, AMACR, SH3BP5,
STAT5B, FDFT1, GJB1, ELAC1, CALM1, NUP93, EED, KLHL21, RAD51C, AMDHD2, CHIC2
